# CPC001 PC3 24H-rg-13022-10.0

Organism: Homo sapiens
Source: Enrichr library LINCS L1000 Chem Pert
Set type: genes differentially expressed after treatment with a drug or compound
Resource: https://clue.io/

Up-regulated or higher (3):
- LHX1 (LIM homeobox 1)
- PKLR (pyruvate kinase L/R)
- AURKA (aurora kinase A)

Down-regulated or lower (4):
KIRREL1, HNRNPH3, ATF1, AMDHD2
